Organism: Homo sapiens
Source: Harmonizome dataset NIBR DRUG-seq U2OS MoA Box Gene Expression Profiles
Set type: drug perturbation
Association: gene-drug perturbation associations by differential expression of gene following drug perturbation
Measurement: gene expression by RNA-seq

Increased expression (37):
RPS18 MT2A SCNN1A MYL2 MT1E SERPINE1 RPS16 SPCS1 SAA2 TMEM208 DDIT4 NNMT RPL18 RCC1 RPS28 RPL15 PER1 BEX2 PHACTR3 RPS27 TMSB10 ZNF90 SAA2-SAA4 ELOB RPL18A
SPANXN5 PAXX C1orf122 GMPR ATAD3B TPM2 TIMMDC1 RPS5 MT1X ZNF852 ABHD14A-ACY1 NOP53

Decreased expression (71):
- PITPNB (phosphatidylinositol transfer protein beta)
- FBL (fibrillarin rRNA 2'-O-methyltransferase)
- XRN2 (5'-3' exoribonuclease 2)
- ANXA11 (annexin A11)
- DENND5A (DENN domain containing 5A)
- HCFC1R1 (host cell factor C1 regulator 1)
- EIF2B3 (eukaryotic translation initiation factor 2B subunit gamma)
- ATP11B (ATPase phospholipid transporting 11B (putative))
- CYB5B (cytochrome b5 type B)
- LONP1 (lon peptidase 1, mitochondrial)
- USP5 (ubiquitin specific peptidase 5)
- ZCCHC17 (zinc finger CCHC-type containing 17)
- MMS19 (MMS19 cytosolic iron-sulfur assembly component)
- TPST2 (tyrosylprotein sulfotransferase 2)
- PHF19 (PHD finger protein 19)
- RPL32 (ribosomal protein L32)
- SEC22A (SEC22 homolog A, vesicle trafficking protein)
- S100A2 (S100 calcium binding protein A2)
- NDUFA7 (NADH:ubiquinone oxidoreductase subunit A7)
- CNN3 (calponin 3)
- RAB7B (RAB7B, member RAS oncogene family)
- L3MBTL2 (L3MBTL histone methyl-lysine binding protein 2)
- CCDC3 (coiled-coil domain containing 3)
- PEPD (peptidase D)
- ZNF83 (zinc finger protein 83)
- MAB21L4 (mab-21 like 4)
- STAT1 (signal transducer and activator of transcription 1)
- FHL2 (four and a half LIM domains 2)
- HIKESHI (heat shock protein nuclear import factor hikeshi)
- ERGIC3 (ERGIC and golgi 3)
- RDX (radixin)
- DENND1A (DENN domain containing 1A)
- MON1B (MON1 vesicular trafficking associated B)
- UBL4A (ubiquitin like 4A)
- TNS3 (tensin 3)
- HDAC5 (histone deacetylase 5)
- ZFYVE26 (zinc finger FYVE-type containing 26)
- CLU (clusterin)
- FARP1 (FERM, ARH/RhoGEF and pleckstrin domain protein 1)
- LARP6 (La ribonucleoprotein 6, translational regulator)
- CALM2 (calmodulin 2)
- TMEM184A (transmembrane protein 184A)
- CYCS (cytochrome c, somatic)
- ASAP1 (ArfGAP with SH3 domain, ankyrin repeat and PH domain 1)
- PRKDC (protein kinase, DNA-activated, catalytic subunit)
- DIAPH3 (diaphanous related formin 3)
- OAZ1 (ornithine decarboxylase antizyme 1)
- FBXO9 (F-box protein 9)
- KLK6 (kallikrein related peptidase 6)
- HAPLN1 (hyaluronan and proteoglycan link protein 1)
- GLS2 (glutaminase 2)
- PDXDC1 (pyridoxal dependent decarboxylase domain containing 1)
- AGPS (alkylglycerone phosphate synthase)
- ANXA6 (annexin A6)
- CENPP (centromere protein P)
- C12orf75 (chromosome 12 open reading frame 75)
- TYSND1 (trypsin like peroxisomal matrix peptidase 1)
- TPM1 (tropomyosin 1)
- PLEKHG3 (pleckstrin homology and RhoGEF domain containing G3)
- CNFN (cornifelin)
- FBXO7 (F-box protein 7)
- TMED10 (transmembrane p24 trafficking protein 10)
- SLC6A4 (solute carrier family 6 member 4)
- HNRNPDL (heterogeneous nuclear ribonucleoprotein D like)
- RBBP8 (RB binding protein 8, endonuclease)
- TMEM50B (transmembrane protein 50B)
- RANBP1 (RAN binding protein 1)
- SNAP23 (synaptosome associated protein 23)
- LRBA (LPS responsive beige-like anchor protein)
- GLMP (glycosylated lysosomal membrane protein)
- ALG13 (ALG13 UDP-N-acetylglucosaminyltransferase subunit)

Gene set: AA-80-XK94_10uM
Dose=10uM, 4-Hydroxy-1-methyl-3-[5-[methyl-(2,2,6,6-tetramethylpiperidin-4-yl)amino]-1,3,4-thiadiazol-2-yl]quinolin-2-one, splicing modulator targeting RNU1-4, SNRPC, RNU1-3, RNU1-2, RNU1-1 (Novartis, 136611479)
Link: https://pubchem.ncbi.nlm.nih.gov/compound/136611479
